# LY411575

Organism: Homo sapiens
Source: Enrichr library Proteomics Drug Atlas 2023
Set type: proteins whose abundance changes after treatment with a compound
Resource: https://www.nature.com/articles/s41587-022-01539-0

Up-regulated or higher (145):
- ABHD17A (abhydrolase domain containing 17A, depalmitoylase)
- ADAR (adenosine deaminase RNA specific)
- ALPK3 (alpha kinase 3)
- ANKIB1 (ankyrin repeat and IBR domain containing 1)
- ANKRD26 (ankyrin repeat domain 26)
- ANKRD39 (ankyrin repeat domain 39)
- AP5Z1 (adaptor related protein complex 5 subunit zeta 1)
- ARG2 (arginase 2)
- ARHGAP18 (Rho GTPase activating protein 18)
- ARHGEF17 (Rho guanine nucleotide exchange factor 17)
- ATP5PB (ATP synthase peripheral stalk-membrane subunit b)
- B2M (beta-2-microglobulin)
- BRCC3 (BRCA1/BRCA2-containing complex subunit 3)
- CANT1 (calcium activated nucleotidase 1)
- CAP1 (cyclase associated actin cytoskeleton regulatory protein 1)
- CAPG (capping actin protein, gelsolin like)
- CAPNS1 (calpain small subunit 1)
- CD320 (CD320 molecule)
- CD81 (CD81 molecule)
- CDC123 (cell division cycle 123)
- CDIPT (CDP-diacylglycerol--inositol 3-phosphatidyltransferase)
- CHCHD4 (coiled-coil-helix-coiled-coil-helix domain containing 4)
- CHPF (chondroitin polymerizing factor)
- CHST14 (carbohydrate sulfotransferase 14)
- COBL (cordon-bleu WH2 repeat protein)
- CRADD (CARD and death domain containing adaptor protein)
- CSTF2 (cleavage stimulation factor subunit 2)
- CTSB (cathepsin B)
- CYFIP1 (cytoplasmic FMR1 interacting protein 1)
- CYP51A1 (cytochrome P450 family 51 subfamily A member 1)
- DAD1 (defender against cell death 1)
- DCAF7 (DDB1 and CUL4 associated factor 7)
- DCBLD1 (discoidin, CUB and LCCL domain containing 1)
- DEAF1 (DEAF1 transcription factor)
- DEGS1 (delta 4-desaturase, sphingolipid 1)
- DHX32 (DEAH-box helicase 32 (putative))
- DIAPH2 (diaphanous related formin 2)
- DR1 (down-regulator of transcription 1)
- DTNB (dystrobrevin beta)
- EIF3I (eukaryotic translation initiation factor 3 subunit I)
- FAM241B (family with sequence similarity 241 member B)
- FKBP1A (FKBP prolyl isomerase 1A)
- FKBP2 (FKBP prolyl isomerase 2)
- FOXRED2 (FAD dependent oxidoreductase domain containing 2)
- GATD1 (glutamine amidotransferase class 1 domain containing 1)
- GNG5 (G protein subunit gamma 5)
- GTF3C6 (general transcription factor IIIC subunit 6)
- HNRNPA2B1 (heterogeneous nuclear ribonucleoprotein A2/B1)
- HSPA13 (heat shock protein family A (Hsp70) member 13)
- ICMT (isoprenylcysteine carboxyl methyltransferase)
- IFITM3 (interferon induced transmembrane protein 3)
- IFT88 (intraflagellar transport 88)
- KCTD5 (potassium channel tetramerization domain containing 5)
- KMT2B (lysine methyltransferase 2B)
- LIN7A (lin-7 cell polarity scaffold A)
- LMAN1 (lectin, mannose binding 1)
- LPIN1 (lipin 1)
- LSR (lipolysis stimulated lipoprotein receptor)
- MALSU1 (mitochondrial assembly of ribosomal large subunit 1)
- MARVELD3 (MARVEL domain containing 3)
- MEMO1 (mediator of cell motility 1)
- MGMT (O-6-methylguanine-DNA methyltransferase)
- MIEN1 (migration and invasion enhancer 1)
- MPHOSPH6 (M-phase phosphoprotein 6)
- MTCH2 (mitochondrial carrier 2)
- MTMR3 (myotubularin related protein 3)
- MYRF (myelin regulatory factor)
- NABP2 (nucleic acid binding protein 2)
- NAF1 (nuclear assembly factor 1 ribonucleoprotein)
- NAT1 (N-acetyltransferase 1)
- NAXE (NAD(P)HX epimerase)
- NISCH (nischarin)
- NTHL1 (nth like DNA glycosylase 1)
- OCIAD1 (OCIA domain containing 1)
- OGFOD3 (2-oxoglutarate and iron dependent oxygenase domain containing 3)
- ORMDL1 (ORMDL sphingolipid biosynthesis regulator 1)
- PAFAH1B2 (platelet activating factor acetylhydrolase 1b catalytic subunit 2)
- PAQR7 (progestin and adipoQ receptor family member 7)
- PCSK9 (proprotein convertase subtilisin/kexin type 9)
- PDCD11 (programmed cell death 11)
- PDK2 (pyruvate dehydrogenase kinase 2)
- PDLIM5 (PDZ and LIM domain 5)
- PEX5 (peroxisomal biogenesis factor 5)
- PGPEP1 (pyroglutamyl-peptidase I)
- PIP4K2C (phosphatidylinositol-5-phosphate 4-kinase type 2 gamma)
- PIP4P1 (phosphatidylinositol-4,5-bisphosphate 4-phosphatase 1)
- PIP5K1A (phosphatidylinositol-4-phosphate 5-kinase type 1 alpha)
- PLEKHA1 (pleckstrin homology domain containing A1)
- PMPCB (peptidase, mitochondrial processing subunit beta)
- POLR2H (RNA polymerase II, I and III subunit H)
- PPM1L (protein phosphatase, Mg2+/Mn2+ dependent 1L)
- PPP2R3A (protein phosphatase 2 regulatory subunit B''alpha)
- PRELID3B (PRELI domain containing 3B)
- RAB20 (RAB20, member RAS oncogene family)
- RASSF1 (Ras association domain family member 1)
- RBM7 (RNA binding motif protein 7)
- RECQL4 (RecQ like helicase 4)
- RETREG1 (reticulophagy regulator 1)
- RPLP1 (ribosomal protein lateral stalk subunit P1)
- RPS27L (ribosomal protein S27 like)
- RTN4 (reticulon 4)
- SCD (stearoyl-CoA desaturase)
- SEC11C (SEC11 homolog C, signal peptidase complex subunit)
- SEC14L1 (SEC14 like lipid binding 1)
- SEC61A1 (SEC61 translocon subunit alpha 1)
- SEMA3C (semaphorin 3C)
- SET (SET nuclear proto-oncogene)
- SGK3 (serum/glucocorticoid regulated kinase family member 3)
- SHROOM3 (shroom family member 3)
- SLC25A32 (solute carrier family 25 member 32)
- SLC39A3 (solute carrier family 39 member 3)
- SLC3A2 (solute carrier family 3 member 2)
- SPCS1 (signal peptidase complex subunit 1)
- SPINT2 (serine peptidase inhibitor, Kunitz type 2)
- SUMO1 (small ubiquitin like modifier 1)
- TECR (trans-2,3-enoyl-CoA reductase)
- TET3 (tet methylcytosine dioxygenase 3)
- TFCP2 (transcription factor CP2)
- TMEM9 (transmembrane protein 9)
- TMEM98 (transmembrane protein 98)
- TNFRSF12A (TNF receptor superfamily member 12A)
- TNFRSF21 (TNF receptor superfamily member 21)
- TOR4A (torsin family 4 member A)
- TRABD (TraB domain containing)
- TRAK2 (trafficking kinesin protein 2)
- TRERF1 (transcriptional regulating factor 1)
- TRIM41 (tripartite motif containing 41)
- TSN (translin)
- TTC39A (tetratricopeptide repeat domain 39A)
- TTC7B (tetratricopeptide repeat domain 7B)
- TTLL5 (tubulin tyrosine ligase like 5)
- TWSG1 (twisted gastrulation BMP signaling modulator 1)
- U2AF2 (U2 small nuclear RNA auxiliary factor 2)
- UBA5 (ubiquitin like modifier activating enzyme 5)
- UNG (uracil DNA glycosylase)
- UQCRQ (ubiquinol-cytochrome c reductase complex III subunit VII)
- WDR18 (WD repeat domain 18)
- XBP1 (X-box binding protein 1)
- YAP1 (Yes1 associated transcriptional regulator)
- YBX3 (Y-box binding protein 3)
- ZFP1 (ZFP1 zinc finger protein)
- ZNF114 (zinc finger protein 114)
- ZNF451 (zinc finger protein 451)
- ZNF574 (zinc finger protein 574)
- ZNF749 (zinc finger protein 749)

Down-regulated or lower (148):
- ABCF1 (ATP binding cassette subfamily F member 1)
- ABRACL (ABRA C-terminal like)
- ADAT1 (adenosine deaminase tRNA specific 1)
- ANKRD40 (ankyrin repeat domain 40)
- ANKRD52 (ankyrin repeat domain 52)
- ARFRP1 (ARF related protein 1)
- ARHGAP42 (Rho GTPase activating protein 42)
- ARHGAP8 (Rho GTPase activating protein 8)
- ARID4A (AT-rich interaction domain 4A)
- BAIAP2 (BAR/IMD domain containing adaptor protein 2)
- BRD8 (bromodomain containing 8)
- BRWD1 (bromodomain and WD repeat domain containing 1)
- C2CD2L (C2CD2 like)
- CAND2 (cullin associated and neddylation dissociated 2 (putative))
- CAPZB (capping actin protein of muscle Z-line subunit beta)
- CBLB (Cbl proto-oncogene B)
- CCNT2 (cyclin T2)
- CDC42 (cell division cycle 42)
- CEP112 (centrosomal protein 112)
- CEP152 (centrosomal protein 152)
- CIRSR (corepressor of RBPJ and splicing regulator)
- CMC1 (C-X9-C motif containing 1)
- CNOT8 (CCR4-NOT transcription complex subunit 8)
- COQ7 (coenzyme Q7, hydroxylase)
- DAB2 (DAB adaptor protein 2)
- DCAF6 (DDB1 and CUL4 associated factor 6)
- DDX3Y (DEAD-box helicase 3 Y-linked)
- DEDD (death effector domain containing)
- DIABLO (diablo IAP-binding mitochondrial protein)
- DIXDC1 (DIX domain containing 1)
- DONSON (DNA replication fork stabilization factor DONSON)
- EDEM2 (ER degradation enhancing alpha-mannosidase like protein 2)
- EGR1 (early growth response 1)
- EPN2 (epsin 2)
- ERCC6 (ERCC excision repair 6, chromatin remodeling factor)
- GPSM2 (G protein signaling modulator 2)
- GRAMD2B (GRAM domain containing 2B)
- GTF2A1 (general transcription factor IIA subunit 1)
- HCFC2 (host cell factor C2)
- HINT3 (histidine triad nucleotide binding protein 3)
- HMGCR (3-hydroxy-3-methylglutaryl-CoA reductase)
- HSP90AB1 (heat shock protein 90 alpha family class B member 1)
- HSPH1 (heat shock protein family H (Hsp110) member 1)
- ICAM5 (intercellular adhesion molecule 5)
- ICOSLG (inducible T cell costimulator ligand)
- IFT52 (intraflagellar transport 52)
- IRF2 (interferon regulatory factor 2)
- ITFG1 (integrin alpha FG-GAP repeat containing 1)
- ITPRIP (inositol 1,4,5-trisphosphate receptor interacting protein)
- ITPRIPL1 (ITPRIP like 1)
- JDP2 (Jun dimerization protein 2)
- JUN (Jun proto-oncogene, AP-1 transcription factor subunit)
- KANSL2 (KAT8 regulatory NSL complex subunit 2)
- KDELR1 (KDEL endoplasmic reticulum protein retention receptor 1)
- KIF21B (kinesin family member 21B)
- KLHDC8B (kelch domain containing 8B)
- KLHL13 (kelch like family member 13)
- KLHL2 (kelch like family member 2)
- L1CAM (L1 cell adhesion molecule)
- LAPTM4A (lysosomal protein transmembrane 4 alpha)
- LARGE2 (LARGE xylosyl- and glucuronyltransferase 2)
- LINS1 (lines homolog 1)
- MAP3K20 (mitogen-activated protein kinase kinase kinase 20)
- MATR3 (matrin 3)
- MAX (MYC associated transcriptional regulator X)
- MGRN1 (mahogunin ring finger 1)
- MID2 (midline 2)
- MIEF1 (mitochondrial elongation factor 1)
- MOB2 (MOB kinase activator 2)
- MRPS18C (mitochondrial ribosomal protein S18C)
- MT1X (metallothionein 1X)
- MTF1 (metal regulatory transcription factor 1)
- MYC (MYC proto-oncogene, bHLH transcription factor)
- MYH11 (myosin heavy chain 11)
- N4BP2 (NEDD4 binding protein 2)
- NHP2 (NHP2 ribonucleoprotein)
- NOAZFP (nucleolar atypical zinc finger)
- ODC1 (ornithine decarboxylase 1)
- OPA3 (outer mitochondrial membrane lipid metabolism regulator OPA3)
- OSTM1 (osteoclastogenesis associated transmembrane protein 1)
- OXNAD1 (oxidoreductase NAD binding domain containing 1)
- P4HTM (prolyl 4-hydroxylase, transmembrane)
- PALB2 (partner and localizer of BRCA2)
- PCGF5 (polycomb group ring finger 5)
- PHLDB3 (pleckstrin homology like domain family B member 3)
- PIK3AP1 (phosphoinositide-3-kinase adaptor protein 1)
- PITX1 (paired like homeodomain 1)
- PLEC (plectin)
- POMP (proteasome maturation protein)
- PRKCG (protein kinase C gamma)
- PRKD1 (protein kinase D1)
- PROS1 (protein S)
- PRR3 (proline rich 3)
- RAB35 (RAB35, member RAS oncogene family)
- RBFA (ribosome binding factor A)
- RBP1 (retinol binding protein 1)
- REPIN1 (replication initiator 1)
- RGPD8 (RANBP2 like and GRIP domain containing 8)
- RGS12 (regulator of G protein signaling 12)
- RILPL1 (Rab interacting lysosomal protein like 1)
- RNF13 (ring finger protein 13)
- RNF138 (ring finger protein 138)
- RPS25 (ribosomal protein S25)
- RYK (receptor like tyrosine kinase)
- S100A5 (S100 calcium binding protein A5)
- SGMS2 (sphingomyelin synthase 2)
- SLC12A4 (solute carrier family 12 member 4)
- SLC25A21 (solute carrier family 25 member 21)
- SLC25A33 (solute carrier family 25 member 33)
- SLC43A3 (solute carrier family 43 member 3)
- SMN1 (survival of motor neuron 1, telomeric)
- SMOX (spermine oxidase)
- SNRPC (small nuclear ribonucleoprotein polypeptide C)
- SNRPF (small nuclear ribonucleoprotein polypeptide F)
- SP110 (SP110 nuclear body protein)
- SRSF6 (serine and arginine rich splicing factor 6)
- SUPT7L (SPT7 like, STAGA complex subunit gamma)
- TATDN2 (TatD DNase domain containing 2)
- TCP11L1 (t-complex 11 like 1)
- TECPR2 (tectonin beta-propeller repeat containing 2)
- TGIF1 (TGFB induced factor homeobox 1)
- TIAM2 (TIAM Rac1 associated GEF 2)
- TIFA (TRAF interacting protein with forkhead associated domain)
- TINF2 (TERF1 interacting nuclear factor 2)
- TMEM102 (transmembrane protein 102)
- TMEM263 (transmembrane protein 263)
- TMOD1 (tropomodulin 1)
- TOR2A (torsin family 2 member A)
- TPBG (trophoblast glycoprotein)
- TRAF3IP2 (TRAF3 interacting protein 2)
- TRIM37 (tripartite motif containing 37)
- TRIM62 (tripartite motif containing 62)
- TSC22D2 (TSC22 domain family member 2)
- TUSC2 (tumor suppressor 2, mitochondrial calcium regulator)
- USP30 (ubiquitin specific peptidase 30)
- VPS72 (vacuolar protein sorting 72 homolog)
- VWA5B2 (von Willebrand factor A domain containing 5B2)
- YBX3 (Y-box binding protein 3)
- ZBTB2 (zinc finger and BTB domain containing 2)
- ZBTB41 (zinc finger and BTB domain containing 41)
- ZCCHC7 (zinc finger CCHC-type containing 7)
- ZFP37 (ZFP37 zinc finger protein)
- ZFP64 (ZFP64 zinc finger protein)
- ZNF185 (zinc finger protein 185 with LIM domain)
- ZNF264 (zinc finger protein 264)
- ZNF346 (zinc finger protein 346)
- ZNF561 (zinc finger protein 561)
- ZNF696 (zinc finger protein 696)
